# CRCGN017_MCF10A.WT.HP_24H:D12

Organism: Homo sapiens
Source: Harmonizome dataset Carcinogenome Chemical Perturbation Carcinogenicity Signatures
Set type: small molecule perturbation
Association: gene-small molecule perturbation associations by differential expression of gene following small molecule perturbation
Measurement: gene expression by L1000 assay

lg100754 0.11 um perturbation at 24 h in MCF10A.WT.HP (Carcinogenome)

Increased expression (17):
INTS3, PTGS2, ADAM10, EDEM1, TSEN2, TIAM1, CCL2, DNAJB1, ELAVL1, HOXA5, HBB, NDUFA7, TIMM22, BGLAP, WIF1, FBXO11, CEBPG

Decreased expression (12):
- VDAC1 (voltage dependent anion channel 1)
- LYPLA1 (lysophospholipase 1)
- PPP2R5E (protein phosphatase 2 regulatory subunit B'epsilon)
- NRIP1 (nuclear receptor interacting protein 1)
- MT2A (metallothionein 2A)
- WASHC4 (WASH complex subunit 4)
- ACAA1 (acetyl-CoA acyltransferase 1)
- POLG2 (DNA polymerase gamma 2, accessory subunit)
- HS2ST1 (heparan sulfate 2-O-sulfotransferase 1)
- ATP6V1H (ATPase H+ transporting V1 subunit H)
- SHC1 (SHC adaptor protein 1)
- KRT14 (keratin 14)
